# Balsalazide (sodium hydrate)_hTERT-HPNE

Organism: Homo sapiens
Source: Harmonizome dataset Tahoe Therapeutics Tahoe 100M Perturbation Atlas
Set type: drug perturbation
Association: gene-drug perturbation associations by differential expression of gene following drug perturbation
Measurement: gene expression by RNA-seq

Balsalazide (sodium hydrate) perturbation in hTERT-HPNE cell line (Tahoe Therapeutics)

Increased expression (100):
FN1, AKAP12, NALF1, GAPDH, CXCL8, ELL2, CD44, FNDC3B, HIVEP2, MYO10, ASPH, ERO1A, NAMPT, MT2A, FMNL2, JARID2, ITGB1, PALM2AKAP2, PLOD2, TRIO, SLC2A3, PDE3A, DCBLD2, SOD2, MYH9,
RASA2, RPLP1, TPT1, ABI3BP, RPL23, GLIS3, TIMP1, FTH1, POTEF, BHLHE40, HSP90AA1, B2M, RNF145, NFKB1, ZSWIM6, LTBP1, EXT1, ENO1, FAM13A, TOP1, RPS6, MAGI2, IER3, RPS8, ANO6,
PRKG1, ADAMTS12, RPL12, PTK2, RPLP0, MMP2, NAP1L1, PAPPA, NAV1, HSPA8, AGAP1, EEF1A1, SNX9, RBPJ, GPHN, PRELID2, SLC5A3, RPS12, NPM1, FLNA, RYBP, COL6A3, JAK1, EEF2, COL5A2,
IMMP2L, VCL, HNRNPA2B1, ATP2B1, LIMS1, ANXA5, ACTG1, RACK1, IGF2BP2, RPL37A, HIF1A, ENPEP, NFKBIA, RLF, HYCC1, RPL26, MACF1, MMP1, ZEB2, WTAP, NEDD4L, PPFIBP1, QKI, FNDC3A, IGFBP7

Decreased expression (100):
VIM HSPA5 UACA ADAMTS6 HERC4 GBE1 PDE4D COL1A1 ARHGAP21 ANKRD28 REV3L HSP90B1 P4HB ZCCHC7 ASAP1 MON2 PLEKHA5 AFF3 AP3B1 COL1A2 ASCC3 DST BIRC6 FBN1 GOLGA4
NDRG1 APOLD1 SPARC PIBF1 PAG1 MBD5 SASH1 NBEAL1 SIPA1L3 AKAP9 GREM1 ATM SRP54 S100A6 LMAN1 ANKIB1 NF1 INHBA IGFBP4 SEC24D LIMCH1 USP34 TMEM165 TTC3 PIK3C2A
SEC31A VTI1A SCFD1 CALR MMP12 ADAMTS16 ABCA1 CEP95 MYADM TMF1 SEMA5A TRPC4 CHD9 LCORL GCC2 HERPUD1 LOX NKTR TCF12 COG6 HDLBP VMP1 FBXW7 IARS1 FRMPD4
DNER VEPH1 RAPGEF2 SLC8A1 ARHGAP24 ARHGAP35 MAP1B BPTF PDIA3 ZMAT3 SMG6 TM4SF1 CENPE ANKHD1 DDB2 TRAM2 ARF4 GRIK5 RB1 ZEB1 SEL1L PHLDA1 WASF2 TBC1D23 PRSS23
